CPC014 ASC 24H-BRD-A20697603-10.0
Homo sapiens, Enrichr library LINCS L1000 Chem Pert

Set type: genes differentially expressed after treatment with a drug or compound
Resource: https://clue.io/

Up-regulated or higher (100):
- DVL1 (dishevelled segment polarity protein 1)
- TATDN2 (TatD DNase domain containing 2)
- LYRM1 (LYR motif containing 1)
- DDX28 (DEAD-box helicase 28)
- RAB3GAP1 (RAB3 GTPase activating protein catalytic subunit 1)
- FNBP1 (formin binding protein 1)
- COL1A1 (collagen type I alpha 1 chain)
- BSPRY (B-box and SPRY domain containing)
- HNRNPH2 (heterogeneous nuclear ribonucleoprotein H2)
- ZNF586 (zinc finger protein 586)
- RER1 (retention in endoplasmic reticulum sorting receptor 1)
- PPP6R1 (protein phosphatase 6 regulatory subunit 1)
- FN1 (fibronectin 1)
- GLRA3 (glycine receptor alpha 3)
- ERLIN1 (ER lipid raft associated 1)
- SQOR (sulfide quinone oxidoreductase)
- NQO2 (N-ribosyldihydronicotinamide:quinone dehydrogenase 2)
- DSG3 (desmoglein 3)
- ADD1 (adducin 1)
- ENTREP3 (endosomal transmembrane epsin interactor 3)
- HTATSF1 (HIV-1 Tat specific factor 1)
- VWA7 (von Willebrand factor A domain containing 7)
- PTK2B (protein tyrosine kinase 2 beta)
- C6orf62 (chromosome 6 open reading frame 62)
- CRABP1 (cellular retinoic acid binding protein 1)
- SPEN (spen family transcriptional repressor)
- ALMS1 (ALMS1 centrosome and basal body associated protein)
- EML3 (EMAP like 3)
- MAP3K4 (mitogen-activated protein kinase kinase kinase 4)
- CYP46A1 (cytochrome P450 family 46 subfamily A member 1)
- CCL25 (C-C motif chemokine ligand 25)
- LLPH (LLP homolog, long-term synaptic facilitation factor)
- GAPDH (glyceraldehyde-3-phosphate dehydrogenase)
- BMS1 (BMS1 ribosome biogenesis factor)
- BDH2 (3-hydroxybutyrate dehydrogenase 2)
- GMPPA (GDP-mannose pyrophosphorylase A)
- HSPH1 (heat shock protein family H (Hsp110) member 1)
- CENPC (centromere protein C)
- RAB31 (RAB31, member RAS oncogene family)
- SMC1A (structural maintenance of chromosomes 1A)
- CHEK2 (checkpoint kinase 2)
- UBQLN2 (ubiquilin 2)
- CTBP1 (C-terminal binding protein 1)
- TIMP2 (TIMP metallopeptidase inhibitor 2)
- TLL2 (tolloid like 2)
- CORIN (corin, serine peptidase)
- VPS26C (VPS26 endosomal protein sorting factor C)
- JPT2 (Jupiter microtubule associated homolog 2)
- GPAA1 (glycosylphosphatidylinositol anchor attachment 1)
- HERC6 (HECT and RLD domain containing E3 ubiquitin protein ligase family member 6)
- KLHL21 (kelch like family member 21)
- IQGAP1 (IQ motif containing GTPase activating protein 1)
- CNTN1 (contactin 1)
- COL4A3 (collagen type IV alpha 3 chain)
- PLSCR2 (phospholipid scramblase 2)
- E2F2 (E2F transcription factor 2)
- DYNC1LI1 (dynein cytoplasmic 1 light intermediate chain 1)
- GYS1 (glycogen synthase 1)
- OXSR1 (oxidative stress responsive kinase 1)
- GOSR1 (golgi SNAP receptor complex member 1)
- DR1 (down-regulator of transcription 1)
- KCNK1 (potassium two pore domain channel subfamily K member 1)
- KIF5C (kinesin family member 5C)
- SLC35A1 (solute carrier family 35 member A1)
- HADHA (hydroxyacyl-CoA dehydrogenase trifunctional multienzyme complex subunit alpha)
- PSMC6 (proteasome 26S subunit, ATPase 6)
- NFE2L2 (NFE2 like bZIP transcription factor 2)
- C5 (complement C5)
- DICER1 (dicer 1, ribonuclease III)
- CEP290 (centrosomal protein 290)
- HSP90B1 (heat shock protein 90 beta family member 1)
- TKFC (triokinase and FMN cyclase)
- GSC2 (goosecoid homeobox 2)
- ANXA11 (annexin A11)
- HNF4G (hepatocyte nuclear factor 4 gamma)
- NREP (neuronal regeneration related protein)
- WASHC3 (WASH complex subunit 3)
- HINT1 (histidine triad nucleotide binding protein 1)
- CAPN11 (calpain 11)
- FKSG49 (hepatocellular carcinoma-associated antigen HCA25b)
- NOSIP (nitric oxide synthase interacting protein)
- BEST2 (bestrophin 2)
- ANKRA2 (ankyrin repeat family A member 2)
- CDK11A (cyclin dependent kinase 11A)
- DMP1 (dentin matrix acidic phosphoprotein 1)
- CST8 (cystatin 8)
- CD84 (CD84 molecule)
- IGHM (immunoglobulin heavy constant mu)
- SOX11 (SRY-box transcription factor 11)
- BMP15 (bone morphogenetic protein 15)
- WASHC4 (WASH complex subunit 4)
- GRIK1 (glutamate ionotropic receptor kainate type subunit 1)
- CARMIL1 (capping protein regulator and myosin 1 linker 1)
- CYP3A43 (cytochrome P450 family 3 subfamily A member 43)
- NRL (neural retina leucine zipper)
- F13B (coagulation factor XIII B chain)
- CCND1 (cyclin D1)
- ASB4 (ankyrin repeat and SOCS box containing 4)
- CHMP6 (charged multivesicular body protein 6)
- UBE3B (ubiquitin protein ligase E3B)

Down-regulated or lower (190):
MSH6 APOA1 BLOC1S1 ATP5MJ CHRNA4 CD7 AKAP13 CMA1 ING1 ABCC6 CD55 BMP3 WSB1 NRCAM ARHGAP33 CMPK1 COPZ2 CHUK CD14 CAT ALCAM GABPA ZNF783 ADRB3 GGA1
CEP97 ASAP2 DAB2 AP2B1 LHCGR PSTPIP1 IKBKB CASP2 PSMG1 ERBB2 CHKB NAV2 POP4 ARHGDIA IFNA2 CR2 ENOX2 GAD2 BCL6 PMS2P3 COPE BTF3 PIGB B4GALT7 ADAR
EHMT1 NRXN1 GPX1 GHR NTRK2 PRKACA MYL9 CPNE6 CD24 CNOT3 CLINT1 EIF5B ATP7A LRRC41 VENTXP1 PECR EPM2A NUP133 ZNHIT3 EYA2 TMED10 ATP6V0E1 AKT1 AURKA SQSTM1
P2RY14 ICAM3 HTR3A PHC1 CDC14B BBS10 PAK4 BAD KLRD1 NRTN DNAI1 HPCAL4 ATP6V0C BCLAF1 CPNE1 NOTCH1 IFT81 SLC5A6 CHN1 H4C4 CIAPIN1 GLRX5 CHN2 ZNF79 IHH
SLITRK2 KYAT3 CLTA NR4A3 ATXN2 CHAD KIF22 CCL18 KIR2DS5 PDZK1 CLN3 ZNF787 AHCYL2 SYNRG MEP1A SEC63 C2CD2 CIZ1 ETF1 ZNHIT6 DNAJC9 CCNC DLEC1 CD40 NCK2
HBB CHD7 ELAVL4 RPA1 EPRS1 BFAR ZNHIT2 FAM174B OR2W1 CPNE3 CD1B FXR1 BPIFA1 HOXC10 GRK3 RAB27A FZD1 FLJ42627 CDKN2D CLEC5A IQGAP1 HLCS KAZN CCZ1 HESX1
RADX DLGAP1 ELAVL1 ADAMTS6 SPP1 TRIM2 ALOX5AP IGFALS STAT5B CAND2 ALDH6A1 GPRASP3 CCL5 CNTNAP1 ASGR2 DNAH3 CARD10 BLNK NRSN2 DHRS7 SRC CCL8 PPP1R7 ADGRB3 TIMM17B
CHL1 ANXA2P3 SKP1 COPZ1 PTBP2 ATP2A3 IDH3A GRN GFAP DEK MFSD1 C14orf93 KAT8 BUB1 MINAR1
